Organism: Homo sapiens
Source: Harmonizome dataset Tahoe Therapeutics Tahoe 100M Perturbation Atlas
Set type: drug perturbation
Association: gene-drug perturbation associations by differential expression of gene following drug perturbation
Measurement: gene expression by RNA-seq

Increased expression (100):
SLC12A2, CEMIP, GPHN, SLC7A11, FAT1, VCL, SPTBN1, GMDS, MDM2, NALF1, ITGA6, TRIM2, RNF43, DSCAM, TNS4, CADPS, PDLIM5, ANKRD17, SLCO1B3, PKP2, CDC42BPA, MYO1E, CD55, MYH9, EREG,
RAB10, FBXW7, ARHGAP32, MED13L, PUM2, HSPA5, VMP1, CD46, CTBP2, NPM1, ZFAND3, DSPP, MACF1, ETNK1, GSK3B, PRAG1, ANKRD11, LRBA, EPS8, ANXA2, SHROOM3, ANK3, HSP90AB1, MBD5, MICAL2,
OGA, NFIA, RBM39, PTBP3, HSD17B12, APBB2, SMYD3, NRXN3, ARHGAP26, IMMP2L, COG5, NCOR1, SETD5, PSME4, EIF4G2, MSI2, FOXO1, NF1, UBE2H, TGFBR2, TBC1D5, WDR43, HNRNPA2B1, DNAJC5, ARL15,
LMO7, NCEH1, PIGR, PPP2R2A, CDH17, SNTB1, ATP2B1, ROCK2, TNFRSF21, NFAT5, BIRC6, GOLGA4, CDK6, ABHD2, MECOM, PRSS3, CTNND1, CD44, CEMIP2, CNOT1, TNFRSF10B, SFPQ, POF1B, RNF145, DNAJC15

Decreased expression (100):
- TMSB10 (thymosin beta 10)
- GAPDH (glyceraldehyde-3-phosphate dehydrogenase)
- TPT1 (tumor protein, translationally-controlled 1)
- MUC6 (mucin 6, oligomeric mucus/gel-forming (gene/pseudogene))
- PTMA (prothymosin alpha)
- RPS6 (ribosomal protein S6)
- FTL (ferritin light chain)
- MUC5AC (mucin 5AC, oligomeric mucus/gel-forming)
- NDRG1 (N-myc downstream regulated 1)
- MT2A (metallothionein 2A)
- RPL35A (ribosomal protein L35a)
- RPS19 (ribosomal protein S19)
- RPS8 (ribosomal protein S8)
- HSP90AA1 (heat shock protein 90 alpha family class A member 1)
- RPLP1 (ribosomal protein lateral stalk subunit P1)
- S100A6 (S100 calcium binding protein A6)
- RPL9 (ribosomal protein L9)
- RPL36 (ribosomal protein L36)
- RPL37A (ribosomal protein L37a)
- ACTG1 (actin gamma 1)
- RPLP2 (ribosomal protein lateral stalk subunit P2)
- ERO1A (endoplasmic reticulum oxidoreductase 1 alpha)
- RPL31 (ribosomal protein L31)
- RPS12 (ribosomal protein S12)
- S100A9 (S100 calcium binding protein A9)
- B2M (beta-2-microglobulin)
- LMNA (lamin A/C)
- POTEF (POTE ankyrin domain family member F)
- TFF1 (trefoil factor 1)
- RPL34 (ribosomal protein L34)
- MT1X (metallothionein 1X)
- RPL23 (ribosomal protein L23)
- RPS23 (ribosomal protein S23)
- RPL12 (ribosomal protein L12)
- HMGA1 (high mobility group AT-hook 1)
- RPS29 (ribosomal protein S29)
- RPS27 (ribosomal protein S27)
- S100A10 (S100 calcium binding protein A10)
- MUC17 (mucin 17, cell surface associated)
- LGALS3 (galectin 3)
- RPS27A (ribosomal protein S27a)
- SOX4 (SRY-box transcription factor 4)
- TPM4 (tropomyosin 4)
- RPS21 (ribosomal protein S21)
- ESYT2 (extended synaptotagmin 2)
- RPS14 (ribosomal protein S14)
- RPS13 (ribosomal protein S13)
- SERPINE2 (serpin family E member 2)
- P4HA1 (prolyl 4-hydroxylase subunit alpha 1)
- ENO2 (enolase 2)
- RPS11 (ribosomal protein S11)
- UQCRB (ubiquinol-cytochrome c reductase binding protein)
- RPS25 (ribosomal protein S25)
- RPL37 (ribosomal protein L37)
- EIF1 (eukaryotic translation initiation factor 1)
- RPL28 (ribosomal protein L28)
- KRT19 (keratin 19)
- CEACAM5 (CEA cell adhesion molecule 5)
- RPLP0 (ribosomal protein lateral stalk subunit P0)
- RPL7A (ribosomal protein L7a)
- RPL8 (ribosomal protein L8)
- CSTB (cystatin B)
- RPL30 (ribosomal protein L30)
- ISG15 (ISG15 ubiquitin like modifier)
- RALGPS2 (Ral GEF with PH domain and SH3 binding motif 2)
- FOSL1 (FOS like 1, AP-1 transcription factor subunit)
- GBE1 (1,4-alpha-glucan branching enzyme 1)
- HILPDA (hypoxia inducible lipid droplet associated)
- PPDPF (pancreatic progenitor cell differentiation and proliferation factor)
- COX4I1 (cytochrome c oxidase subunit 4I1)
- S100P (S100 calcium binding protein P)
- P4HB (prolyl 4-hydroxylase subunit beta)
- RPL32 (ribosomal protein L32)
- IFI27 (interferon alpha inducible protein 27)
- ANXA1 (annexin A1)
- RPL26 (ribosomal protein L26)
- LOC112694756 (uncharaterized LOC112694756)
- PRDX2 (peroxiredoxin 2)
- RPL27A (ribosomal protein L27a)
- MT1E (metallothionein 1E)
- RPL36A (ribosomal protein L36a)
- HMGB1 (high mobility group box 1)
- KTN1 (kinectin 1)
- RPS16 (ribosomal protein S16)
- VEGFA (vascular endothelial growth factor A)
- RPS17 (ribosomal protein S17)
- RPL19 (ribosomal protein L19)
- PSMA7 (proteasome 20S subunit alpha 7)
- AGR2 (anterior gradient 2, protein disulphide isomerase family member)
- RPL35 (ribosomal protein L35)
- RPL38 (ribosomal protein L38)
- MUC5B (mucin 5B, oligomeric mucus/gel-forming)
- RPS3 (ribosomal protein S3)
- KLK10 (kallikrein related peptidase 10)
- TFF3 (trefoil factor 3)
- RPS6KA5 (ribosomal protein S6 kinase A5)
- UQCRQ (ubiquinol-cytochrome c reductase complex III subunit VII)
- SERPINB1 (serpin family B member 1)
- ATF4 (activating transcription factor 4)
- EZR (ezrin)

Set: Filgotinib_LS 180
Filgotinib perturbation in LS 180 cell line (Tahoe Therapeutics)
